Set: Acetohexamide_COLO 205
Species: Homo sapiens
Database: Harmonizome dataset Tahoe Therapeutics Tahoe 100M Perturbation Atlas
Description: Acetohexamide perturbation in COLO 205 cell line (Tahoe Therapeutics)
Set type: drug perturbation
Association: gene-drug perturbation associations by differential expression of gene following drug perturbation
Measurement: gene expression by RNA-seq

Increased expression (100):
- LMO7 (LIM domain 7)
- ARHGAP26 (Rho GTPase activating protein 26)
- EPSTI1 (epithelial stromal interaction 1)
- PARP14 (poly(ADP-ribose) polymerase family member 14)
- SPTBN1 (spectrin beta, non-erythrocytic 1)
- BTBD9 (BTB domain containing 9)
- GCLC (glutamate-cysteine ligase catalytic subunit)
- STAT1 (signal transducer and activator of transcription 1)
- EXT1 (exostosin glycosyltransferase 1)
- XAF1 (XIAP associated factor 1)
- MACC1 (MET transcriptional regulator MACC1)
- RUNX1 (RUNX family transcription factor 1)
- H1-0 (H1.0 linker histone)
- SLC12A2 (solute carrier family 12 member 2)
- SPATA13 (spermatogenesis associated 13)
- PARP4 (poly(ADP-ribose) polymerase family member 4)
- ATP10B (ATPase phospholipid transporting 10B (putative))
- MBNL2 (muscleblind like splicing regulator 2)
- MYO1E (myosin IE)
- SYNE2 (spectrin repeat containing nuclear envelope protein 2)
- MSI2 (musashi RNA binding protein 2)
- TRIO (trio Rho guanine nucleotide exchange factor)
- GMDS (GDP-mannose 4,6-dehydratase)
- SNTB1 (syntrophin beta 1)
- RNF213 (ring finger protein 213)
- INPP4B (inositol polyphosphate-4-phosphatase type II B)
- ZBTB20 (zinc finger and BTB domain containing 20)
- LPP (LIM domain containing preferred translocation partner in lipoma)
- SPATS2L (spermatogenesis associated serine rich 2 like)
- ITGA6 (integrin subunit alpha 6)
- ABLIM1 (actin binding LIM protein 1)
- MECOM (MDS1 and EVI1 complex locus)
- MEIS2 (Meis homeobox 2)
- ETV6 (ETS variant transcription factor 6)
- NAALADL2 (N-acetylated alpha-linked acidic dipeptidase like 2)
- PRKCA (protein kinase C alpha)
- ANXA2 (annexin A2)
- MUC13 (mucin 13, cell surface associated)
- PRSS3 (serine protease 3)
- SIPA1L2 (signal induced proliferation associated 1 like 2)
- FMN1 (formin 1)
- FAT1 (FAT atypical cadherin 1)
- ABHD2 (abhydrolase domain containing 2, acylglycerol lipase)
- HSPA5 (heat shock protein family A (Hsp70) member 5)
- LRCH1 (leucine rich repeats and calponin homology domain containing 1)
- TNFRSF21 (TNF receptor superfamily member 21)
- DSPP (dentin sialophosphoprotein)
- FNDC3B (fibronectin type III domain containing 3B)
- TSHZ2 (teashirt zinc finger homeobox 2)
- LURAP1L (leucine rich adaptor protein 1 like)
- RNF43 (ring finger protein 43)
- ATP1B1 (ATPase Na+/K+ transporting subunit beta 1)
- NCKAP5 (NCK associated protein 5)
- MACF1 (microtubule actin crosslinking factor 1)
- NFAT5 (nuclear factor of activated T cells 5)
- ELOF1 (elongation factor 1)
- IFNGR1 (interferon gamma receptor 1)
- ERRFI1 (ERBB receptor feedback inhibitor 1)
- ARHGEF38 (Rho guanine nucleotide exchange factor 38)
- EPS8 (EGFR pathway substrate 8, signaling adaptor)
- DDX60L (DExD/H-box 60 like)
- FRMD5 (FERM domain containing 5)
- SDCBP2 (syndecan binding protein 2)
- DDX60 (DExD/H-box helicase 60)
- RIGI (RNA sensor RIG-I)
- FNDC3A (fibronectin type III domain containing 3A)
- CD2AP (CD2 associated protein)
- PRELID2 (PRELI domain containing 2)
- CATSPERB (catsper channel auxiliary subunit beta)
- CDC42BPA (CDC42 binding protein kinase alpha)
- ARHGAP5 (Rho GTPase activating protein 5)
- SQSTM1 (sequestosome 1)
- NR6A1 (nuclear receptor subfamily 6 group A member 1)
- AREG (amphiregulin)
- RBM39 (RNA binding motif protein 39)
- ANXA3 (annexin A3)
- SMAD3 (SMAD family member 3)
- KLF5 (KLF transcription factor 5)
- OAS3 (2'-5'-oligoadenylate synthetase 3)
- SAMD9 (sterile alpha motif domain containing 9)
- IFIT2 (interferon induced protein with tetratricopeptide repeats 2)
- PHF3 (PHD finger protein 3)
- USP54 (ubiquitin specific peptidase 54)
- ROCK2 (Rho associated coiled-coil containing protein kinase 2)
- RSAD2 (radical S-adenosyl methionine domain containing 2)
- ST14 (ST14 transmembrane serine protease matriptase)
- NEBL (nebulette)
- SORBS1 (sorbin and SH3 domain containing 1)
- B3GALT5 (beta-1,3-galactosyltransferase 5)
- RABGAP1L (RAB GTPase activating protein 1 like)
- TMEM123 (transmembrane protein 123)
- EHF (ETS homologous factor)
- CD164 (CD164 molecule)
- CMPK1 (cytidine/uridine monophosphate kinase 1)
- ZMYND8 (zinc finger MYND-type containing 8)
- NCOA7 (nuclear receptor coactivator 7)
- NEDD9 (neural precursor cell expressed, developmentally down-regulated 9)
- MGAT5 (alpha-1,6-mannosylglycoprotein 6-beta-N-acetylglucosaminyltransferase)
- ANKRD10 (ankyrin repeat domain 10)
- MAN1A1 (mannosidase alpha class 1A member 1)

Decreased expression (100):
LCN2, B2M, TPT1, LYZ, N4BP2L2, TXNIP, PTMA, PKM, RPL35A, RPS6, IFI27, PABPC1, P4HB, EGR1, TMSB10, RPL23, INTS6, HLA-B, HSP90AA1, FTL, PDIA3, TNS4, RPS8, MPHOSPH8, LOC102724023,
RPL34, RPS27, HLA-A, RPS19, POLR2A, MCL1, PDXDC1, APLP2, VEGFA, RPL9, TAOK3, LUC7L3, RPL21, S100A9, RPLP1, ZFP36L1, RPL11, RPS11, PTPN12, IFITM3, RPS23, RPS13, PRRC2C, RPL12, UBXN4,
RPL31, RPL35, RPS12, IFI6, POTEF, DSCAML1, FTH1, RBCK1, KTN1, SRRM2, DSTN, EIF1, ATF4, RPL8, GBE1, NBR1, HSP90B1, RPL37A, CD46, RPS29, USP8, MCTP1, ELF3, DSCAM, RPLP0,
ZNF148, ACTG1, ARIH1, RTN4, OARD1, CST3, HMGCS1, POMP, RPS14, CCNL1, BABAM2, POU2F2, SLC2A1, SETX, PTP4A2, HNRNPA2B1, TPI1, KMT2E, SAA2, WASF2, RERE, RPL19, SCARB1, TMOD3, CUL3
